Organism: Homo sapiens
Source: Harmonizome dataset LINCS L1000 CMAP Signatures of Differentially Expressed Genes for Small Molecules
Set type: small molecule perturbation
Association: gene-small molecule associations by differential expression of gene following small molecule perturbation
Measurement: gene expression by L1000 assay

Increased expression (18):
- CAST (calpastatin)
- APOD (apolipoprotein D)
- CA2 (carbonic anhydrase 2)
- QPCT (glutaminyl-peptide cyclotransferase)
- SRGN (serglycin)
- RBP4 (retinol binding protein 4)
- LPAR1 (lysophosphatidic acid receptor 1)
- CD24 (CD24 molecule)
- PLIN1 (perilipin 1)
- THBS1 (thrombospondin 1)
- SPINK1 (serine peptidase inhibitor Kazal type 1)
- HSPA2 (heat shock protein family A (Hsp70) member 2)
- FBLN1 (fibulin 1)
- P2RY14 (purinergic receptor P2Y14)
- EFHD1 (EF-hand domain family member D1)
- FABP4 (fatty acid binding protein 4)
- FCER1G (Fc epsilon receptor Ig)
- 1060P11.3

Decreased expression (10):
SFTPB, RRP12, YBX3, BCLAF1, CCND2, ZBTB18, CALD1, PRSS21, CD44, XIST

Set: BRD-K64245000_-666_MCF7_6.0_h_10.0_um
